Organism: Rattus norvegicus
Source: Enrichr library TG GATES 2020
Set type: genes differentially expressed in rat or human cells and tissues after a compound
Resource: https://toxico.nibiohn.go.jp/english/

Genes (286):
Cdc20, Tcea3, Bhlhe40, Cpt1a, LOC102550246, Ppif, Pyroxd2, Veph1, Bub1, Vnn1, Mdh1, Agpat3, Kif20b, Amigo1, Akr1b7, Stk24, Acot13, Cdca3, Mex3b, Cars1, Acot4, Acaca, Nbn, Gprasp3, Parpbp,
Otud1, Lgals1, Glyat, Lap3, Trib3, Nusap1, Nceh1, Irf9, Aspm, Crem, Ehhadh, Gde1, Ddc, Gpcpd1, Cyp7a1, Gldc, Cenpw, Cyp26b1, Ubash3a, Kif20a, Dlgap5, Acot2, Ppp1r14a, Crot, Pbk,
Akap1, Rfc4, Plgrkt, Tom1l2, Spc25, Colq, Aurka, Hacl1, Cul2, Nr1d2, GM4961, Extl1, Ncaph, Ssb, Atad3a, Efna5, Map7d1, Ethe1, Tubb6, Hbs1l, Acacb, Mpeg1, Adar, Sds, Sdsl,
Ccnb1, Aldh1b1, Abcc8, Ptpn12, Aig1, Pclaf, Plin3, LOC102546784, Ifit2, Sack1d, LOC102546432, Klf11, Tcf19, Prkcz, Slco1a4, Racgap1, Abcb9, Smc4, Dlg5, Rab30, Tatdn3, Cdca5l1, Cenpf, Mtmr7, Spag5,
Ms4a6a, Klf2, Slc22a5, Kpna6, Pttg1, Lcmt1, Hmmr, Smad7, Birc5, Rbl1, Krt10, Rtp4, LOC100910973, Cby1, Slc6a9, Trim59, Cdkn3, Plekhb1, Itgb3bp, LOC100910558, Avpi1, Kif11, Saxo6, Kifc1, Adam22,
Nim1k, Ddx60, P2ry1, Tubb5, Adamtsl4, Rhof, Sun2, Mid1ip1, Lmo7, Ly6e, Tdp1, Cenpk, Gucy1b2, Kif22, Hsd11b2, Rbmxl1, Depdc1, Cyp4a3, Nr1d1, Slc17a1, Aldh5a1, Ect2, Fgl2, Anxa2, Plpp2,
Cdh11, Osgepl1, Ccnf, Enc1, Fabp5, Erp29, Dut, Tkfc, Osgin1, Slfn2, Dixdc1, Cdk1, RPS4L, Tyms, Sox17, Cyp4a1, Cd93, Tube1, Tk1, Arhgap11a, Eif4ebp1, Slc23a2, Prc1, Dhx58, Ccnb2,
Vsig10, Yars1, Pex11a, LOC100911030, Map2k6, Wfdc21, Rab27a, Rnf138, Pstk, Clip2, IRGM1, Spc24, Rapgef4, Cyp2j10, Ninj2, Slco1a6, Rab40b, Irf7, Pklr, Psph, Mki67, Slc10a2, Crat, Knstrn, Slc3a2,
Sall1, Tusc3, Ppih, Fndc4, Nrbp2, Stac3, Sik3, GM14744, Dctpp1, Cmtm6, Impa2, Lrp3, Got1, Shcbp1, Crym, Rrm1, Slc17a3, Adss1, Tlr8, Ube2t, Espl1, Thrsp, Mtmr12, Atf5, Cpt2,
Dipk1a, Ca3, Ube2c, Cbx5, Mitd1, Scd, Ttc8, Slfn5, Psat1, Mdp1, Rtn4rl1, Hamp, Top2a, Kif23, Ska1, Mars1, Creb3l3, Gbp2, Aurkb, Slc4a4, Akr1c3, Parp12, Ech1, Prr5, Hsdl2,
Ccna2, Tstd3, Vma22, Irf1, C1h19orf12, Decr1, Cks2, Azin2, Chd1l, Nuf2, Dusp6, Cdca8, Vwa8, Edil3, Cyb561a3, Iqgap3, Ccnd1, Atg10, Gimap4, Dcaf6, Rad51b, Eci1, Ctss, Acot3, Grtp1,
H6pd, Tacc3, Acsm5, Nme1, Por, Rpa1, Tsc22d1, Plekha1, Anp32a, Raph1, Mmp14

Gene set: 24hr amiodarone
